SKF-82958
Homo sapiens, Enrichr library LINCS L1000 Chem Pert Consensus Sigs

Set type: genes differentially expressed after treatment with a drug or compound
Resource: https://maayanlab.cloud/sigcom-lincs/#/Download

Up-regulated or higher (245):
CRK, DDX21, PDZD8, PLEK, CILP, SIRT3, NUP93, ARHGDIB, SEL1L3, SCAND1, FRZB, NFATC3, CEACAM5, LRRC17, PDGFC, HOPX, MT1F, MT1G, EIF2S3, TFF3, SCD, CYTL1, PCK1, GK, IL6ST,
CIT, RFNG, CCL5, CD8A, MMP12, GAS1, CD9, ALOX5AP, IL2RB, ACAT2, MRPS16, PRKAR2B, MCTP1, PTGDS, GNLY, AQP9, DACH1, SDS, TSPAN4, FOXG1, CXCL13, IFIT2, DCXR, NRIP3, KMO,
SLAMF7, C4BPA, PTPRCAP, POLE3, EML3, GZMB, CTSW, ECM1, GZMA, IDO1, AKAP7, PPM1H, NPTX1, CKS2, SLC20A1, MYRIP, FAM162A, VNN1, CXCL9, LYPD1, LHFPL6, GPX1, RGL1, ENO3, MEOX1,
SCGB2A2, CCNF, STC2, GZMK, LIPG, HPRT1, RBM34, ITM2A, RBM47, THBS1, DNAJC12, EDNRB, MNAT1, CDC14B, RAB15, SCUBE2, GZMH, DOCK4, OGFOD1, PRPS2, CCR5, CLC, GPR65, NPY1R, ADIRF,
CSF2RB, ESR1, CLPX, CPA3, TRIP6, TRAPPC6A, FABP4, SPOCK2, CEACAM6, DKK3, TIMM13, MLC1, YTHDF1, THBS4, NECTIN3, TKTL1, SLC16A1, SLA, P2RX5, BARD1, ADRA2A, ASPN, NKX2-2, TIMM17B, HMG20B,
MGLL, CKLF, CCL4, PIP, PID1, HOXC10, ITGAE, ATP10B, PLIN1, EPHA3, NKG7, OLFM1, ATP8B1, KLK11, PFKFB3, SLC39A8, SLIRP, PARP2, CHI3L1, PTPRZ1, IGSF6, CD8B, GEM, CDO1, GPR171,
KCND3, PLGRKT, PIM2, GNAL, CCNA2, CLEC2B, CCL19, STK10, MT1E, NUTF2, JCHAIN, IFI44L, TPSB2, SLC35F2, KLRD1, ALDH8A1, PSTPIP2, GOT2, NFIB, CEACAM1, PLA2G7, KANK1, RPS6KA5, FASN, FPR3,
RAB5B, TCN1, TCF4, LPAR1, IL1RN, PRF1, DCAF10, HSDL2, ARHGAP25, CDC20, NTRK2, MTA1, UGT8, PRODH, FGF13, ADRB2, CX3CL1, RETREG1, DFFB, IL7R, ZNF45, GPM6A, AUTS2, SKP1, CXCL11,
CYP4B1, LRIG1, UQCRH, GPM6B, CYP4F3, SLC6A3, TMEM160, TPSAB1, HSD11B1, RASA1, TSPAN13, CHIC2, CST7, CYP39A1, UROD, CXCL10, ENPP4, FCGR3B, SIRT1, KIF14, ADAM8, ARG1, NCK1, CCND2, ANGPTL2,
AOC1, XBP1, NR2F1, PLAAT4, ARAP2, CELF2, TLR4, SLC16A6, SORBS1, LDLRAD4, PLXNC1, STOM, CXCL14, GALC, GHR, HOXD1, CANT1, FABP5, TUBB6, KLRK1

Down-regulated or lower (244):
ITPR3, ELANE, SLIT2, MLF1, AFF1, RARRES1, CHGB, TMOD1, IGFBP6, REXO2, LBP, LCN2, CAV2, HIF1A, PHOX2B, APOC3, DSP, RBM7, BID, ANXA4, PTER, FABP6, SOSTDC1, KMT2A, ITGA5,
RABGGTB, TCIRG1, CTNNA2, STMN2, TNF, CNN1, EHBP1, FLI1, CLIC4, RRM2, SH3YL1, FAM171A1, DPYSL2, TFRC, HS3ST2, CYFIP1, AGL, DNMT1, CD200, NID1, ETNK1, RPS4Y1, TMEM255A, SEC31A, KDM5D,
ENTPD4, SCG2, ODAM, IGSF1, GSDME, TGFBI, HAS1, ZC2HC1A, TRAF4, GYPC, PRKD3, BICD1, KRT81, MAGEA6, S100A7, EPS8, OPN3, CEMIP2, KIT, NEFM, IFITM2, CREB3L2, BAD, CDK1, CD2AP,
NRCAM, MAGEA3, SGMS1, VPS28, NINJ1, LTBP3, MDFIC, IFITM3, ZNF331, DHPS, CD36, LOX, RNF11, DST, TNFAIP3, SEMA3B, MACF1, LGR5, EGR3, RNASET2, GULP1, USP3, ZDHHC17, SFRP1, DUSP2,
YPEL5, GPR183, GOLGA8A, CCL20, SEC23A, HACD1, MLLT11, SLC25A24, CENPU, ENPP2, PPP1CB, RNASE2, KRT7, PTBP2, VCAN, CTSA, IFT57, CHGA, EFR3A, PLOD2, TOP2A, SCG5, TPM2, AGPAT5, CDC42,
VAMP7, CALCOCO2, FXYD6, PHYH, ADA, UCKL1, F13A1, PTP4A3, DDIT4, EIF1AY, MSLN, TENT5A, COL6A1, CTSH, BPHL, COL6A2, CXCL5, MMP7, MAOA, KLHDC2, ARCN1, ENO2, SLIT3, APOBEC3B, TENM1,
UBQLN2, PRL, TMSB15A, DMXL2, DNM1L, CHRNA3, FBXL5, CDK5R1, FIS1, USP33, HSPB7, NR4A2, SMARCD2, ENOPH1, PROM1, HIGD2A, ISL1, CRLF1, PRAME, SLC25A4, COX7A1, EIF4G1, HPCAL1, HEBP2, DUSP5,
FAM114A1, TKT, TPM4, RSRP1, JUNB, L1CAM, SINHCAF, TIA1, PRPH, SLC7A7, SELENOP, MYO5C, SNX7, FOXC1, CALML5, DLD, DNTT, GTPBP8, INHBB, ACTB, HOOK2, UCP2, WFDC2, EDN3, CA2,
APPBP2, RAD23A, PTPRE, IL6, AKR1B10, APLP2, UBE3C, EMX2, PCLAF, UGT2B28, AKAP12, PTPRM, CEMIP, MYOF, CST3, MNS1, AKR7A2, TSPYL5, PI4KA, KRT19, KDELR3, ZDHHC6, MFAP5, CYP1B1, NFKB2,
PRP4K, ACKR3, CD99, SERPINF1, PDE8A, NRIP1, FERMT2, OXA1L, CCNL1, CTSZ, MDH1, CST6, PKIA, TACSTD2, VPS13C, SCN3A, NR2F6, GREB1, FZD6
